# K562 DECITABINE 100NM 24H

Organism: Homo sapiens
Source: Enrichr library Sciplex Drug Perturbation Signatures 2025
Set type: genes differentially expressed after treatment with a drug or compound
Resource: https://jaspar.elixir.no/

Up-regulated or higher (500):
AARS1, ABCB9, ABCC1, ABCC4, ABL1, ABRAXAS1, ACSL4, ACTN1, ACTN4, ACTR2, ACVR1, AEBP2, AFF1, AFMID, AGAP3, AGK, AHI1, AK2, AK4, ALDH1A2, ALDOC, ANAPC5, ANK1, ANKRD12, ANKRD13C,
ANKRD17, ANKS1A, ANP32B, APBA2, APLP2, ARHGEF2, ARL5A, ASXL2, ATAD2, ATF6, ATG7, ATP11B, ATP1B3, ATP2B1, AVL9, BABAM2, BACH2, BCAT1, BCR, BLVRB, BRD4, BTAF1, BTBD9, CA8, CALB1,
CAMKMT, CASD1, CASK, CASP6, CCAR1, CCDC18, CCDC91, CCNY, CDC25A, CDC45, CDC73, CDK19, CEPT1, CHCHD2, CHD7, CHORDC1, CHST11, CLASP2, CLTC, CLYBL, CMC4, CMIP, CMSS1, COA1, COG5,
COP1, CORO2A, COX15, COX19, CPEB1, CPEB4, CPQ, CPSF4, CREB1, CREB3L1, CREB3L2, CRKL, CTCFL, CTTN, DAPK1, DDB1, DDI2, DDX42, DIDO1, DLG5, DNAH14, DNAJC6, DNM2, DOCK2, DPP9,
DUT, ECD, ECE1, ECPAS, EIF2S3, EIF3H, ELOVL6, EMC1, EMP3, ENDOD1, ENO1, ENOSF1, ENPP3, EP300, EPB41, ERBIN, ERI2, ESYT2, ETFA, EXO1, EXOC4, FAM20B, FAM222B, FANCI, FBXL13,
FBXO11, FBXO34, FBXO5, FBXO9, FN1, FNIP2, FOXO3, FTH1, FYCO1, FYN, GALNT11, GFOD1, GFPT1, GIGYF2, GLO1, GMPR, GMPS, GNB1, GOLGA2, GOLGA4, GON4L, GP6, GPBP1, GPC5, GRB10,
GSE1, GTF2H3, GTF2IRD1, HBA2, HBG1, HERC1, HERC4, HLCS, HM13, HMGCR, HMGN1, HNRNPC, HNRNPF, HOOK2, HP1BP3, HPCAL1, HS2ST1, HS3ST3A1, HSF1, HSP90B1, HSPA5, HUWE1, IARS1, ICE2, IGSF1,
IL20RB, IQCB1, IQCK, ITCH, JAK1, JARID2, JMJD1C, KANTR, KAT2B, KAT6A, KAZN, KCNK1, KDM1A, KDM6A, KLHL18, KMT2E, KPNB1, KRT18, KSR1, LAPTM4B, LARP1, LARP4B, LASP1, LEPROT, LIMD1,
LIMK1, LMAN1, LMTK2, LOC112694756, LRIF1, LRP8, LRRC23, LSM8, LTBP1, LYRM4, MACO1, MACROH2A1, MANBA, MAP3K5, MAP4K3, MAP7, MAPK1, MAPK1IP1L, MAPK8IP3, MARCHF7, MARK2, MBTD1, MBTPS1, MCAM, MECP2,
MED13, MEIOB, MEIS2, MELK, MFSD11, MGST3, MICAL2, MICAL3, MICU1, MIGA1, MINK1, MLXIP, MOB1B, MPHOSPH9, MRPL20, MRTFA, MTHFD1L, MTOR, MTR, MYL6, MYO3B, MYO9A, N4BP1, N4BP2L2, NAA50,
NAV1, NBAS, NCALD, NEMF, NFX1, NIBAN1, NLN, NMT1, NOL4L, NOSTRIN, NPLOC4, NR2C2, NRF1, NSD3, NSMCE2, NT5C3A, NT5DC3, NUP160, NUP35, NUP58, NUP88, OAZ1, OGT, OLA1, ORC3,
OSBPL9, OXCT1, P4HA1, PAK1IP1, PAN3, PARD3, PARN, PARP1, PCSK6, PDS5A, PEAK1, PECAM1, PEX14, PFKFB3, PHF14, PHF19, PICALM, PIK3CA, PITPNA, PNKD, PNPT1, POLA2, POLH, POLR1A, POLR1B,
POLR2A, POLR3A, PPARGC1B, PPM1F, PPP2R2A, PRDM2, PRDX5, PRIM2, PRKCB, PSMB2, PSMB4, PTGES3, PTH2R, PTK2B, PTPRA, PUM1, PUS7, QSER1, RAB10, RAB3GAP2, RAB7A, RACK1, RAD18, RAD51, RAP1B,
RAPGEF1, RBBP4, RBBP6, RBM15, RBM28, RBM33, RBM4B, RBMX, RCOR1, RGS12, RIC8B, RIPOR3, RLF, RNF168, RNF24, RNF38, RNFT2, RPAP3, RPL12, RPL13A, RPL27, RPL29, RPL32, RPL34, RPL6,
RPL9, RPLP0, RPLP1, RPLP2, RPS11, RPS2, RPS21, RPS24, RPS28, RPS29, RPS3, RRAS2, RSF1, RSL24D1, RSRP1, RTN3, RTN4, RUNX1, SAMD4A, SCAF11, SCARB1, SCFD1, SEC31A, SEC63, SELENOI,
SENP6, SERPINA2, SETD2, SETD5, SF3A3, SFMBT2, SGMS1, SHOC2, SINHCAF, SIPA1L3, SKA2, SLC19A1, SLC1A5, SLC25A17, SLC25A3, SLC25A37, SLC27A5, SLC2A1, SLC30A5, SLC39A6, SLC3A2, SLC6A6, SLC7A11, SLC7A5, SLCO2B1,
SNX9, SORBS1, SPIRE1, SPTLC2, SQSTM1, SRP72, SRSF4, ST6GAL1, STAG2, STAT5A, STAT5B, STAU1, STK35, STON2, STRIP2, STX12, STX18, SUCLG1, SUGP2, TAC4, TAF1, TAF15, TAF1D, TANGO2, TAOK3,
TARS1, TASOR2, TBCA, TBL1X, TCF12, TEC, TENT4B, TESC, TESK2, TEX10, TFRC, THRAP3, TIMM17A, TM9SF3, TMEM165, TMEM245, TNFAIP8, TNFRSF1B, TOP1, TPM4, TPRA1, TRA2A, TRAF3, TRAM1, TRIB3,
TRRAP, TTC27, TXLNA, UBA1, UBE2E1, UBE2Q2, UBE4A, UBR4, UBR5, UGCG, UGGT2, UHRF2, UPF2, UQCC1, UQCRH, USP15, USP20, USP54, VPS13D, VPS41, VWDE, XKR3, XPO1, XPO4, XPOT,
XRCC6, XRRA1, YIPF4, YLPM1, YTHDF3, YWHAE, YWHAQ, ZBTB43, ZCCHC7, ZEB1, ZEB2, ZFPM1, ZMYND8, ZNF100, ZNF117, ZNF121, ZNF281, ZNF407, ZNF445, ZNF609, ZNF638, ZNF644, ZNF655, ZNF75D, ZNRF3

Down-regulated or lower (499):
LDLR, LLGL2, NDUFA10, DCP2, CBFA2T3, SERBP1, IQGAP1, PKP4, WWC2, AAK1, TXNDC11, MED13L, VWA8, SCFD2, PDCD6IP, MAP4K4, RORA, SMCHD1, TPT1, SOS2, DYRK3, GPATCH8, DNMT1, OPA3, KMT2A,
MCEE, NFATC3, SPG11, ZNF611, NCR3LG1, BBX, UBE4B, HERC2, TANGO6, ANKRD11, SMARCC1, FHIT, SPPL2A, CSNK1G2, SGO1, NF1, ANKMY2, CMC1, GBE1, CD2AP, SOX6, STYXL1, ZDHHC3, PLEC, CHD4,
MAD1L1, EIF3I, EHMT1, CWF19L2, ACSM3, UBXN2A, DMTF1, SCD, DNAJC1, WDR7, CPSF1, TNPO3, PDIA3, AHDC1, AFG2A, TCF25, ADAMTS14, RAB31, VPS13B, SQLE, BICD1, MRPS10, PTBP1, DLGAP3, IMMP2L,
NUMA1, RB1CC1, SLC2A3, RBBP5, HSDL2, ST3GAL2, NME7, PHF20, BCL2L1, HBG2, PSMA1, SPTA1, SENP5, AHCYL2, MAP3K14, COX6B1, ARHGAP24, SFXN5, ZFPM2, CANX, PRKAR2B, PSMD2, SLC16A1, SERP1, HMBOX1,
IBTK, THRB, TNIK, DENND1A, KIF13A, TNRC18, TUBB, RSBN1L, FUT8, SMARCC2, TPR, STT3B, AKAP11, TLK2, EGFL7, MBD5, ERP44, CCDC57, CRPPA, ELOF1, VAPA, MCU, TRAK1, PIK3CB, TUSC3,
MYO1D, SUCLG2, SUSD1, RBM26, NMU, TOM1L1, FBXL17, MAPK14, AGO3, DHX15, TBC1D4, ANK3, LUC7L3, EPHB6, SSBP2, PXDN, ARID3A, TOP2A, METAP1, ABHD2, TBC1D20, RAP1GDS1, LMAN2, AKAP9, UBXN4,
SEPTIN6, NPM1, BRWD1, CDCP1, FAM171A1, PIP4K2A, ASH1L, RC3H1, PRC1, MLEC, KIF4A, BIRC6, YME1L1, SND1, PTTG1IP, DENND4C, UBA6, BCL2L13, PHACTR4, ITGA5, CENPF, AIG1, SEMA4B, RAD23B, SERTAD2,
MYB, DYNC1H1, EPRS1, SMARCA4, FOXK2, NPEPPS, MACF1, SORCS1, SMAD5, INTS7, TFPI, NAE1, SRRM1, UBE2D2, RNF213, CAPN7, SPATS2L, CEP295, R3HDM1, PRKD3, WASF2, ANTXR2, YES1, RAPGEF2, CELF1,
NR2F6, RPSA, BMP2K, SCN9A, ITFG1, QKI, ZC3H7A, SEC11A, KCNMB3, TYW1B, ADGRV1, PACSIN2, ZC3HC1, VIM, TNPO2, EIF4G1, TRAPPC9, QRICH1, MINDY3, GDI2, ZDHHC9, FOXK1, KIF11, MYO16, INTS2,
HELZ, POM121C, RUBCN, ASH2L, RALGAPA1, SPATS2, COPA, APOLD1, JPT1, SMURF2, CFH, PHF21A, ATP6V0D1, RHAG, ARHGAP6, TSC2, LGALS1, BAZ1A, CHID1, PPP1R9B, BRAF, P4HB, WWP1, PTK2, UBR3,
MTO1, LDHA, RPL8, TTC7B, MSI2, USP7, BAZ1B, DGLUCY, USP6NL, SF3B3, PDSS2, GOLGA3, SNRPC, GOLM2, KLHDC4, ADGRB3, REV3L, ZC3H3, CUL1, CALN1, ZMYND11, ITPR1, SBNO1, PSMD11, PIEZO1,
MKLN1, VGLL4, ABL2, CMBL, FANCC, DPEP2, MACC1, ESRRB, HSP90AA1, ADGRE5, WNK1, EIF3B, PTEN, HIPK2, PTPN4, RAD51B, EXT1, RBM12B, RPL35, LRP12, PELI1, SSH2, FAM168A, CMTM4, PPA2,
ARL15, SCAND3, H2AC6, AGPAT3, TGFBR3, SLC25A21, MAML2, ANGPT1, FGGY, GGA3, HGS, PPARD, GRB2, PHIP, IDE, CNOT2, CDKAL1, DDX39B, ZNF394, LBR, RREB1, SYTL2, NFIA, USP48, CREBBP,
SERF2, FGD6, CUL3, CDC42BPA, KRT8, SENP7, LARS2, PTPN7, SUZ12, NUDT3, SCG3, DNAJC5, CEP170, HSPB1, ABCA7, WDR26, FBXL20, PLCL1, ZFYVE9, ZNF721, WWOX, TTC17, MZT2B, DKC1, TGFBR1,
TNRC6B, OSBPL3, HNRNPU, RFX7, TP53BP1, ARL13B, PTP4A2, ANO10, DARS1, UBR2, ZRANB3, STAU2, USP14, GALNT5, USP32, EIF4EBP1, CDK12, CNTNAP2, RNGTT, TBC1D5, METTL16, CARD11, APPBP2, FAF1, VCL,
RNF157, SELENOF, VDAC3, MOB3B, CNKSR3, TBCD, HSP90AB1, PRRC2C, LRBA, RPS6KA5, BRCA2, R3HDM2, ELOC, BRCC3, CKAP5, BRIP1, MTPN, KDM5A, EEF2, SRRM2, MUSK, SLC30A6, DEK, EIF3E, AURKB,
NCOA2, CBFA2T2, DPP8, TIMP1, TLK1, SIPA1L1, VAC14, FNDC3A, ARB2A, SLC38A10, HIP1, TNPO1, SLC22A23, MBOAT7, ATAD1, E2F3, RPL30, BSG, SPIDR, RBM20, RHOT1, LNPK, NIPBL, CASS4, FAM117A,
DNAJC2, MCM4, BPTF, RPL36, DCBLD2, CTSB, SCYL2, ACBD3, MAP3K4, ELOVL5, MYH9, AGAP1, RNPEP, HDAC8, PCDHB16, CCDC88C, FNDC3B, RSL1D1, BLTP1, GAPVD1, MRTFB, NVL, CUX1, HNRNPA2B1, CKB,
LMNA, EXOC5, HMGA1, RABGAP1L, P2RX1, GLYR1, SRGAP2, HSPD1, CLIC1, CNOT4, ZFAND3, RALGAPB, RBM6, MRPL3, ATF7IP, SRPK2, IFT88, CDC27, RPN2, HACD3, CCDC88A, PKM, RTF1, TTC3, IMMP1L,
ZNF804A, UBE2R2, NR3C1, FAM13B, FDPS, WDR82, TXNRD1, SH3BP5, EIF4G3, CSMD1, HYCC1, NEDD4, BCL6, KLHDC10, BCOR, ANKRD28, SMYD3, SMARCAL1, PBRM1, SRPK1, TRIM33, ENOX2, EWSR1, RAB11FIP1
